MGS909 Murine age6wk skel muscle high fat diet v WT E-BAIR-11
Mus musculus, Enrichr library SysMyo Muscle Gene Sets

Study: E-BAIR-11
Set type: genes differentially expressed in disease samples or models against controls
Resource: http://sys-myo.rhcloud.com/

Up-regulated or higher (213):
Timp1 Col18a1 Ppic Mettl21e Pltp Lims1 Icam2 Zfp386 Rab29 Sub1 Decr1 Hadh Crtap Cnn3 Mrps12 Rapgef5 Ppcs Xpr1 Ctsh Hacd4 Capn6 Gpihbp1 Vwf Cd302 Mrln
Mest Otub2 Ech1 Col5a2 Kcnq5 Ddx46 Rcn3 Ccnyl1 Mgp Angptl1 Fundc1 Ptx4 Trim25 Tmtc4 Esam Nid2 Mdfic Plbd1 Adh1 Nucb2 Mpv17 Zdhhc20 Col5a1 Cd74 H2-Eb1
Mss51 Aplnr BC048679 Fstl1 Selenom Ogn Alas2 Ebf1 H2-Ab1 Cd93 Gask1b Gstt1 Hnrnpdl Tmem176b Dhrs4 Scarb1 Cd68 Csgalnact1 Sh3bgrl3 Scx Trim13 Ibtk Lsp1 Krt10 Rragd
Ergic1 Tpst1 Lgals9 Crip1 C1qa Igfbp5 Cavin3 Lcp1 Ifitm3 Tceal8 Folr2 Lgals3bp Crlf1 Plat Apbb2 Myo5a Igf2r AW112010 Tmsb4x Hsbp1l1 Reck C1qc App Itgav Uqcc5
Eci1 Naalad2 Lxn Gbp2 Cd248 Olfml2b Col6a2 Tspan2 Gpr155 Nrep Prcp Fn1 Hspb3 P3h3 Pla2g7 Ppp1r14a Slc25a20 Spryd7 Smad3 Trim30a Sec24d Itga6 Nin Tfrc Kctd12
Poglut3 Hes1 Bace1 2310065F04Rik Calu Thy1 Kdelr3 2310040G24Rik Gpx8 Acadm Sgcg Wls Cav1 H2-Aa Fkbp7 Pf4 Mindy2 Cyba Hspa8 Postn Ift70b Vwa1 Efhd1 Dusp10 Arhgdib
Gng11 Cd52 Tmem176a Sfrp2 Agtr1a Mrc1 Septin4 Chrna2 Dpt Acaa2 Lrrk2 Loxl1 Pecam1 Egf Dock7 Cldn5 Hmgn3 BC023829 Ikbip Angpt1 Fap Antxr2 Itih5 Slc37a4 Ptpre
Pxdn Cdh11 Col6a3 Ctla2b Sec61a2 Klf2 Col6a1 Casp12 Gadd45g Itm2b C1qb Emp3 Igfbp7 Fbn1 Smtnl2 Anxa1 Tyrobp Sema3c Apold1 Dpp8 Marcks Pcolce Qpct Ecscr Arhgap20
Bmp1 Parp12 Col3a1 Ifih1 Mageh1 Fndc1 Ly6a Trim34a Uba7 Pla2g4a Col22a1 Lum Gimap4
